MRPS21
Homo sapiens, Harmonizome dataset CM4AI KOLF21J CRISPRi Gene Perturbation Atlas

mitochondrial ribosomal protein S21. Mammalian mitochondrial ribosomal proteins are encoded by nuclear genes and help in protein synthesis within the mitochondrion. Mitochondrial ribosomes (mitoribosomes) consist of a small 28S subunit and a large 39S subunit. They have an estimated 75% protein to rRNA composition compared to prokaryotic ribosomes, where this ratio is reversed. Another difference between mammalian mitoribosomes and prokaryotic ribosomes is that the latter contain a 5S rRNA. Among different species, the proteins comprising the mitoribosome differ greatly in sequence, and sometimes in biochemical properties, which prevents easy recognition by sequence homology. This gene encodes a 28S subunit protein that belongs to the ribosomal protein S21P family. Pseudogenes corresponding to this gene are found on chromosomes 1p, 1q, 9p, 10p, 10q, 16q, and 17q. Available sequence data analyses identified splice variants that differ in the 5' UTR; both transcripts encode the same protein. [provided by RefSeq, Jul 2008] (NCBI Entrez Gene Database, 54460)

Set type: gene perturbation
Association: gene-gene perturbation associations by differential expression of gene A following perturbation of gene B
Measurement: gene expression by RNA-seq

Increased expression (268):
CD274, FOXR1, MTTP, CSTL1, CSMD3, NUGGC, REN, UNC45B, SUSD2, BAAT, NCKAP1L, GLRA3, GJB5, SKOR2, PDE6A, SLC26A4, ADGRE3, KLRK1, TXNDC2, C1orf116, ZFP57, PCDHB9, ZNF467, SERPINE1, UNC13C,
MEIKIN, SYCE3, DHRS9, NFE2, ANKRD30B, CORIN, NEUROD1, ICAM5, C5orf46, MYOZ1, ACSM2A, NKPD1, GPRC5D, METTL21C, CD180, NCCRP1, B3GNT8, PRDM12, OR1C1, CPLX4, ATP1A4, GRP, ACY3, GSTT2, SLC22A9,
LOC102724877, TAS2R46, SIX2, IL6ST-DT, MT3, OTOA, RAG2, CAPN3, TRPC7, SPI1, HEY1, GSG1L, WDR64, RNF183, PXDC1, GIPC3, ERVW-1, ZNG1C, C1orf232, C17orf113, ACP7, STPG3, RNF227, CCN5, CCN3,
GGTA1, VSIR, PNMA8B, LGSN, GDF6, IFIT2, OR56B2, SLC35D3, ACOT1, SPDYE6, RPL36A, TBX20, SYCP2, KLHL35, PIGZ, SLCO1B3, TEX101, WNT11, GPR83, DDTL, OOSP1, CLDN23, SLC12A3, FAM186A, OAF,
LEF1, TPTE, TFEB, ULBP3, TPBGL, TDRD10, IL19, GFI1B, FNDC1, APOH, PHOSPHO1, COL11A2, SIAH3, PRDM9, TBX1, ZC3H11D, ONECUT3, PTGDS, SLC4A1, CFDP1, SMIM17, KCNK7, RAD21L1, SERINC4, NIPAL4,
APOC2, CYS1, IRGM, GSTT2B, POU2AF1, TNR, TRAPPC10, EXTL1, ENTPD8, LCT, LCNL1, TMEM204, OXGR1, MC5R, PLGLB2, LAMB4, SHBG, PIK3R6, SFTA2, MAPK8IP2, PADI1, ANKRD7, TGM2, TRAM1L1, BHLHA15,
SYTL3, SLCO1C1, PARP15, SIDT1, ALLC, ART3, CCDC62, ACSS3, TMEM45B, RGS8, ADAM7, LOXHD1, MOBP, LGALS12, FUT3, POU4F1, RIN1, SERPINB7, CETP, TMEM86A, CNR1, SEC24B, ADRA1A, PLA2G4A, TMEM9,
SPARCL1, FAS, SV2B, RPL12, PTPRT, ECH1, RPL35A, KLF12, HAVCR2, GOLGA8H, EFCAB5, SYAP1, PLD6, PEX3, TEAD1, RPS20, FAM217B, EXO5, ESRP2, CHAC1, ANKLE2, RPL23, CHRM3, MFGE8, TMEM231,
RPL41, B3GALNT1, FTL, RPS23, ZNF843, RPL7, EIF1, COBL, CCDC160, USP50, ARHGEF25, TSPYL5, TSPAN9, PSAT1, ZNF746, RPS28, AHCY, RASSF7, FAM227B, APRT, RASA3, SPATS2, PPP4R3B, ZDHHC12, SHISA2,
RUNX2, MICU1, UBN2, BCAS3, TPM1, CHMP5, CEP112, RPL10A, N4BP3, METAP1, SNX22, DUSP6, THAP1, ZFP14, KAT5, UGP2, RNF138, CTSL, PCBP3, TET1, SLC25A6, ACAT1, BCL2L2, SLC4A8, IGSF21,
PPP4R4, LENG1, BIRC2, TUBA1A, HNMT, EIF2S3, TBCA, YIF1B, NDNF, ZNF606, NUDCD1, KLRD1, TLCD2, B3GNT4, TEDC1, APBA1, MROH8, TP53TG5

Decreased expression (179):
VIL1, NOSTRIN, SHROOM1, FAM133A, PLP2, CCK, SLC2A4, MYCBPAP, RRP36, GTF2IRD2B, SDF2L1, ASB16, MRPS21, ZNF469, PPP1R17, GEMIN5, CSTF1, TMT1B, CD7, ZBED8, UBXN11, HNRNPA3, IDNK, ASB14, TRAF1,
SYCP3, SLC4A9, KYNU, TPH1, GABRA1, LRRTM1, SPON2, MYOM1, RGL4, ABCG5, MPL, CD36, SPINK1, UNC5CL, ZNF524, TTLL13, LRATD1, TEX46, CTXND1, SHLD3, INSYN1, SYT15B, LMNTD1, MYO18B, RBM44,
CD1D, RXFP1, ADAMTS9, SLC5A8, CFAP210, PCDHB11, LTBP2, TNFRSF18, GJD3, LINC02560, TFDP2, CCDC73, MRAP, ILDR2, MSR1, SLITRK3, SPEF1, SLA, VSTM5, PPP1R14C, SPMAP2L, TEKT3, MEIOB, ANGPTL4, AQP4,
RASGRP4, ADRA2B, ASXL2, MAPRE3, NR2E3, MOGAT1, KCNN1, FREM3, CFAP58, PLXNC1, CARMIL2, PRICKLE3, XG, MID1IP1, PPARG, DDX1, SLC7A6OS, TRIM71, SELENOT, KPNB1, AFP, KDM4A, GCC1, GABRA5, POLA1,
TNIK, LIG1, SEC61A1, TACC3, ARB2A, SMIM10L2B, LYG2, MCM7, MTPN, MAP3K14, SSRP1, ABCB10, SF3A3, BAZ1B, PNPLA7, XKR5, AFF3, TAS2R4, MVK, NOL12, ANO5, EIF4ENIF1, SPIN1, ARID4A, AQR,
GRM7, XRCC5, NCSTN, PDIA6, PHEX, ZSWIM7, G3BP1, YTHDF3, ZNF134, PNMA1, FRAS1, NAA15, E2F1, CEP192, CLDN15, B9D2, C2, DYDC2, GRB7, LYRM7, RBM41, SLC25A30, SYT4, ZNF232, LARS2,
WDR5B, GNG3, RAB13, ACACA, MRPS31, RNF121, KCNQ5, CFAP298, B4GALT2, SELENBP1, CSNK1G2, PPRC1, CPT1C, POLE3, LRRC28, SPDYE21, TIMP4, RARB, TTC5, BANP, SP3, RNF20, GHR, IFT27, ARL17A,
LMNB1, BTD, TCP11L1, SLC37A4
